GSE153867 6 V 8 OLAPARIB HUMAN
Homo sapiens, Enrichr library RummaGEO DrugPerturbations 2025

Study: GSE153867
Set type: genes differentially expressed after treatment with a drug or compound
Resource: https://rummageo.com/

Up-regulated or higher (1158):
CHAF1A, UXT, WNT7A, THBD, CD109, COX8A, CCL26, TRUB2, HNRNPA1, STMN3, ZFP36L2, MALL, USP48, WDR77, MCC, SNX33, ABHD17C, TALDO1, PDGFD, GCLC, NFRKB, JPT2, BLCAP, PLCD3, RPL18,
KLHDC2, RCC2, DHX8, SRSF7, FEZF1, EMP2, CMIP, SPATS2L, SMG7, SHPK, NPM2, CDCA4, WDHD1, DMAP1, CYTH3, NAP1L4, TBC1D14, GAS6, ERO1A, PCNA, USP4, MYD88, MRPS15, RPL36AL, FANCD2,
TCERG1, STARD7, GPRC5A, DNAH11, LCN2, NECTIN4, CSTA, ERMP1, KCTD12, LYPD6, FBLIM1, DNMT1, INHBB, PTDSS1, ITGA6, DENND11, P2RY2, ALDH3A2, PRKD2, DIAPH1, IFFO2, SAMD12, KRT6A, NAA30, ABHD11,
CCT4, CDK2, MYO1B, POLA2, CCND2, SMAD3, RRAGA, NIPAL1, PIMREG, CALML3, TECR, LMNB1, SETD6, VCP, ASPH, SQOR, PLD2, MYO18A, CSRP1, SERPINB13, GRID1, CDC6, ADAM12, RPL17-C18orf32, AIFM2,
RBPMS, IL1B, DOCK5, TOP1, HM13, DPP3, CRABP2, PLCB3, PTGS2, MAP3K21, LAMC2, CAB39, RNF149, STRIP2, CAPN2, ZDHHC6, ZNF692, S100A2, PHF19, EFNB2, PSMD3, JARID2, PDXDC1, RAB5IF, MAL2,
THOC3, ESRP1, NRM, MYO1E, FN3KRP, CELF2, SF3B5, EML2, CUL9, APOL6, TRIP13, TTC19, CASP1, RAD54L, ZMAT2, MTSS1, KYAT1, MON1B, PKP1, MARS2, E2F4, EPB41L1, KRT23, KRT14, LIMA1,
MINK1, CDC25B, DSC3, TFDP1, SLC36A4, TIAM1, DHX33, NAXD, HDGF, ARPC5L, ACAD8, SLC1A3, MRPS33, PCYOX1L, HSPA8, ZFYVE21, TRA2B, SNAP47, DHCR7, AMTN, DFFA, APLP2, JRK, CD40, FGD3,
NEK2, VPS26B, FBXO32, SATB1, SUV39H1, PSD3, RUFY1, ZNF426, TRIM16, KCTD1, ENPP5, UQCC1, STX16, OSBP, EME1, CHEK1, SLBP, POLA1, DNAAF2, ARL4C, MSN, NAV2, HS3ST1, GABRE, MGA,
ZC3H12A, SH2D3A, CES2, FTH1, PXMP4, MYO5B, NIPAL4, KIF3B, VDR, IFI16, RPUSD4, KRT36, OLR1, MOCOS, ANAPC15, BAG3, BCL11B, CASP2, ZNFX1, PTK6, MARK1, TCAF1, KIF24, SNRPA1, KCNH4,
MATN2, NCAPG, CHD6, LOX, HOGA1, XRCC1, NELFCD, DIDO1, NCAPD3, PEDS1, TBC1D2B, TSTD1, ISY1-RAB43, MAT2A, PTPRB, GNAI2, PDCD7, DCBLD2, NUP62CL, RIBC2, ALDOC, LITAF, MCM4, CARS2, HCAR3,
AP1S1, CASP4, TNNI2, EPM2AIP1, ETS1, FJX1, ADSS2, MRPS2, S100A9, IVNS1ABP, CSTPP1, KIAA1217, CABLES2, GGCT, SYK, PIK3C3, UHRF1, DUSP5, EXO1, RAPGEF5, GEMIN5, DTX2, ZNF177, CACNG4, LDLRAP1,
GPR87, CEP85, DDX27, TENT4A, FHL2, MAVS, TEF, PLOD2, SAV1, CFAP44, AFAP1L1, DNAJB1, OSBPL2, DNAH5, SLFN5, MCL1, TM7SF3, NLRP1, PELI2, GPRIN2, HORMAD1, CLCA2, DSPP, TAB3, TRIM22,
NRARP, FOSB, GSTK1, ALOX15B, ALDH3B1, KLF5, TAGLN2, SH3TC2, CPOX, MOGAT2, RFC3, MYBL2, ANAPC1, NPRL3, MAP7, MICAL2, ANXA8L1, MRPL49, MANEAL, STK10, FXYD5, FANCI, SNRNP200, CAMK2D, LGALS9C,
AP1G2, DMAC2L, MYOF, NRP2, VAV1, FERMT1, AURKB, GLYR1, LONP2, HS3ST3A1, TRAF3IP2, SPAG5, RIPK4, KIFC1, TMEM18, PLTP, TGIF2, SRSF3, ELAC2, EHMT1, RAD9A, GINS3, NOLC1, YLPM1, SERPINE1,
G3BP1, MXRA5, RASIP1, MAOA, TTI1, SNX19, HJURP, GRB14, COQ8A, DDX17, TSPAN1, PSD4, OAT, FBN2, LACC1, TCF19, EPHX2, TGFA, NUBPL, LOXL4, CFB, MRPL57, PITPNM3, PYCARD, C1orf216,
OLFML2A, MMP14, ZNF502, ESR1, SEC14L2, HNRNPF, RPL29, CYB561A3, NFS1, POLDIP2, POLE2, TIMP3, DHX9, ADAMTS1, COA4, RIN2, TMEM216, C1orf21, PLEKHG6, KIAA1549L, CD24, PTGER4, ACIN1, ERCC5, BTG2,
DBI, LUC7L3, LYPLAL1, NEU3, TPD52L2, CTSA, HSP90AA1, PA2G4, NEK6, DNAJC11, MRI1, SLC2A1, ZC3H18, IL36R, DLX3, COA3, NCAPG2, RBM15, ARSJ, GTF2F1, SH3PXD2A, RBP4, ESYT2, F2RL1, EFEMP1,
POLK, SRSF6, RXRA, FAM86B1, DTL, FAM24B, MANF, ZNF367, FKBP11, POLH, FADD, NR1D1, CTAGE8, RALB, KRT16, ENTR1, CTDSPL, PNPLA4, EXT1, MKI67, MTARC1, ATXN1, UBL4A, RRM2, LRIG3,
NAB1, DDX41, C22orf23, SETBP1, SPTSSB, LOC102724023, DSN1, ARHGAP1, PUDP, MCRS1, HTRA3, SEMA6D, FAM131B, EPN2, ESRP2, PYGL, GLUL, PXDN, LPCAT2, FNBP1, KAZN, SNAI2, PPRC1, SUMO2, MLXIPL,
RND3, TAF4, MMRN2, COG4, SSH1, EEF1D, BRD9, RAD21, SEPTIN8, FUBP3, CBR3, HAS3, C1R, CDCA8, LTBP3, EHD2, BHLHE41, KPNB1, UBAC1, ENC1, TMPRSS4, NUP133, FOXRED1, SFXN1, ABCG2,
LRIG1, TRAF4, ELF3, CYP4F11, ABCC2, NTN4, CDCA5, SLC48A1, POLR2C, MRFAP1, TTC12, STAT3, HIF1A, SDC4, PREX1, GNPAT, HNRNPA2B1, CYP4B1, TMEM107, PRKCD, WWC1, ABLIM1, ADRB2, SUDS3, INCENP,
ITM2B, RFC2, EPAS1, VGLL1, QARS1, HMGXB3, TJP2, ALPK3, PRPF38A, GRHL2, RCC1, ITPRIPL2, CAVIN3, CPA5, EGLN3, NOP56, ATP6V0A1, ALDH1A3, ATP5F1A, DNPEP, PPP2R2B, MCM5, OSBPL10, MTHFD1, ERCC6,
ASXL1, ARGLU1, ADGRL2, TRIB1, KAT2A, TAX1BP3, SNRNP25, HADH, TMC5, DOCK9, RBL2, SORD, FREM2, ANLN, SLCO4A1, ARHGEF5, WASHC5, AKAP1, ODF2, B3GNT9, NRDE2, PLK2, NQO1, CHAF1B, VAV2,
EPHX1, EXOSC2, DEPDC1B, MYC, GALNT12, DAAM1, PRPF6, ANKRD10, POLE4, IFIH1, PEBP1, TCEANC2, ETS2, ARHGEF4, KRT18, C1QTNF6, HTRA1, TNFRSF21, OR2A7, POLD3, TNIP1, NDUFA8, DSG3, FN1, CPVL,
POLR1E, SLC6A6, PRMT2, TFRC, S100A6, BCAR3, PRPS2, COX6B1, PCCA, MAST4, IL1RN, FUT8, ARHGAP22, SAMHD1, TGFBI, RPL27, WDR76, HSPA1A, BTN3A3, HRNR, EFHD2, NLE1, MAP2K3, DDX11, RNPS1,
NCAPH, IPO4, SYBU, IAH1, DDX23, TUBGCP3, LTBR, CCNE2, NECAB3, FRMD6, FHOD1, TBC1D4, GM2A, TOMM34, AREG, PDLIM4, ALS2CL, E2F1, SERPINB5, COL4A5, KCNK1, ARHGEF35, XPC, PHKB, TUBG1,
NPBWR1, NECTIN1, GINS2, NHP2, PSMB10, SIPA1L2, ZNF519, AMOTL1, INTS9, INPP1, PRKX, AKR1B1, GLE1, HARS1, LZTS1, SRSF2, ERVMER34-1, CNTNAP3B, SF1, TMEM40, SPPL2A, TUBB, GSTP1, PI3, AHCY,
DHFR, AP2B1, MEAK7, STAU1, TSEN34, MYO10, SQLE, TSKU, DIP2A, FANCA, RIN1, SPATA13, GRHL3, IRF6, CDCP1, FANCG, CDK12, KIAA0040, TPD52L1, PLSCR1, NDUFA2, PTGES, STAT1, TSPAN7, ZNF512,
TPI1, KCNN4, TIMELESS, RANBP1, MOK, B9D1, ZDHHC5, TENT5B, DROSHA, NXT1, TACC3, NBPF26, NCF4, SNN, PLAAT4, FST, CLMN, PSMB3, PEAR1, ASF1B, SULF2, TAOK3, PLXNB1, RFWD3, SLC25A15,
GINS1, UNG, STK17A, THBS1, MRPS27, NTRK2, EFTUD2, MRPL17, PARP12, UBAC2, FBXL8, NASP, BCL2L1, DUSP4, EI24, SLC16A5, EGFLAM, RALGAPA2, GIGYF2, VAV3, DHTKD1, DPEP2, RPL34, LRATD1, SSRP1,
PODXL, TRIM14, GPR176, NFKBIZ, LRP8, NUDC, MARCKS, MCM7, SYNDIG1, ZDHHC7, SMARCA2, MCM6, ST3GAL4, PPIA, FOXA1, CDCA7, BASP1, FDPS, IRF1, PRPF31, EGFR, FEN1, MPRIP, KIF20A, SORL1,
WWOX, SLC25A28, CDT1, FOXM1, SFPQ, TRIM4, IER3, RHOBTB2, SHCBP1, PCGF3, APMAP, EFS, BDKRB2, CPSF7, MAP3K9, CLPB, AKR1B10, CIAO1, GDF15, PTPN13, GCNT1, ANK3, VIPR2, WNT7B, DLG1,
NDRG1, SH3YL1, LAMTOR1, JAG1, TARDBP, ALDH2, ACER3, MELK, LDLR, PDCD6, PCSK5, EXOC3, ACLY, GOT2, RPL23A, PTK2B, RDM1, NDFIP2, FOS, CLCN1, PLCB1, KRT80, CNN2, KIF2C, PSPC1,
MCM3, GRB7, NCAPD2, TPGS2, ANXA2, PABPC4, PPIF, ZNF185, STK36, CFAP20, SLC6A2, SRGAP2, POP7, NDUFAF6, TNFAIP2, MANBAL, MAP3K5, GPX2, RNF103-CHMP3, MYO19, COL16A1, MCU, NEURL1B, TTC1, PRDM15,
IL17RE, AMPD3, TMEM164, TFAP2C, DTX4, ARPC4-TTLL3, TAC4, AK4, VPS25, CDCA7L, IL4R, NTPCR, MICALL1, MTMR1, PIDD1, TMUB2, PKP2, NUDT15, ANTXR1, DSG2, REV1, ALDH3B2, KDM2A, SOX7, RPL31,
DNAJC5, RPL12, RPL35, PARP1, WFDC2, MRTFB, POM121, SEMA5A, ERGIC1, L3HYPDH, BUD13, BCAM, METTL3, LY6D, ITGB2, WDR5, ARMCX3, FYB1, CLDN7, LRATD2, RBBP7, CCT7, RRP1B, CDPF1, FMNL3,
CTSH, TUBB4B, NOTCH1, NEURL1, ALPK1, TPX2, TBC1D30, ADAT1, HOOK2, CKAP2L, TRIM56, COL27A1, EHF, RBM14-RBM4, FAM120A, MYBBP1A, ANK1, TOP2A, ARL4D, PLEKHA6, RGPD2, COL4A6, SLC25A27, CAVIN1, PMP22,
DDX47, MPV17, GPD1L, ATF7IP2, SOX13, NDRG4, SNX18, TKT, ZNF544, ACCS, ABCF1, MIPEP, CAMK2G, TUBA4A, POLG2, HIF1AN, NAT10, PNN, CDK5RAP3, TYMS, OAS3, PRDX1, THEM4, LYPD5, PPARG,
PSMD2, PAAF1, CRACDL, LAMA4, CDC25A, IL20RB, REPS1, BBS2, RAPGEFL1, MRGBP, MCTP2, EYA2, ZWINT, LBHD1, DDB1, DNAJC9, CBR1, MYCBP2, PLPP6, TOB1, PRG2, BTC, CEL, CYSRT1, CARHSP1,
IL1A, MFN2, TRIOBP, ASAP2, BMAL2, SMARCD2, LPAR1, RNF114, AARSD1, KCTD11, MPZL2, SPIDR, IKZF2, FAM110C, RPL7A, LEF1, AKR1C2, GCA, LRRC8A, ELOA, NUP188, ADGRF1, NOA1, INPP4B, PGK1,
BLTP2, TRAFD1, MYO9B, SHMT1, MYO1D, AKAP8, RMI2, DDB2, GPATCH8, SACK1D, OTULIN, CD9, EGR1, TMEM143, MORC4, PYDC1, GTF3C5, SYT17, CTTN, SRRT, ST6GALNAC2, PACS1, PER2, AIG1, SLC22A3,
TNS3, EPS8, GIT1, TMTC4, EIF4A1, CCNB1, AFAP1L2, GLI3, KIF18B, CRYBG1, RUNX1, CIMIP2C, COL17A1, PPP1CA, NME2, TBC1D8, ARFGEF2, ANKRD33B, FAM111B, KITLG, APCDD1L, BMP4, PHLPP1, MSLN, GNAS,
CD44, SLC20A1, PMPCA, PLCG1, POFUT1, SOX15, TFAP2A, ACY3, ADGRF4, FOXP1, AURKA, RTF2, RUNDC1, LPCAT1, NKX1-2, GTF3C4, ANO9, UGT1A6, CAV1, COPG2, ATAD2, ACTN1, TIMP4, ARK2C, B4GALT5,
NRIP1, PCNX2, GNPDA1, TP63, NSD2, APOBEC3C, UNC119B, PLBD1, IRF5, TSPAN14, CTNND1, ITGB6, HOXC11, MNS1, ELFN2, ZG16B, CHML, SDHA, SLC2A4, KIAA1671, CDC45, KRT4, NETO2, NSMCE1, MAPKAP1,
LRRC59, DSCC1, DERL1, EHD4, ZKSCAN2, THSD4, ITCH, DKK1, ABCC3, KRT8, CPNE1, PRMT7, SLTM, RSL24D1, ANXA11, TUBA1C, ADORA2B, NFKBIA, ILRUN, NADSYN1, CMAS, CFAP20DC, PITRM1, FBXO25, DDX18,
BRCA1, ADIRF, SRD5A1, PTGFRN, POLE3, PLK1, NFATC2IP, C8orf33, COASY, TYW2, CHMP4B, PTPN1, EPCAM, DYNLRB2, AFG3L2, KCNS3, CC2D2A, PRNP, PABIR2, PGAM4, CCT5, VPS72, PRKDC, KRT15, TNFAIP3,
CORO2A, ZNF337, FOSL1, THRB, UIMC1, SF3B3, ARHGAP40, SCN8A

Down-regulated or lower (1393):
A1BG, AAK1, ABCA3, ABCA5, ABCC6, ABHD2, ABL2, ABR, ABRACL, ABRAXAS1, ACACB, ACAD11, ACAP2, ACBD5, ACBD7, ACKR4, ACO1, ACOT13, ACOT2, ACP2, ACP6, ACSL1, ACTA2, ACTG2, ACVR1,
ADAMTS5, ADAR, ADCY9, ADGRA2, ADGRB1, ADGRB3, ADGRE5, ADGRG6, ADGRL1, ADNP2, ADRA2C, AFDN, AFF4, AGR2, AGTR1, AHI1, AK3, AKAP12, AKAP8L, AKIRIN1, AKNA, AKR1E2, ALAS1, ALCAM, ALG9,
ALPL, AMFR, AMIGO2, AMMECR1L, AMOT, ANK2, ANKLE1, ANKRD28, ANKRD34A, ANKRD6, ANO6, ANTXR2, ANXA6, AP4E1, APBA2, APBB1, APH1B, APLP1, APOC1, APPBP2, ARF4, ARHGAP17, ARHGAP21, ARHGEF11, ARHGEF2,
ARHGEF9, ARID2, ARID3B, ARL14EPL, ARL4A, ARL5B, ARMCX4, ARPIN-AP3S2, ASAH1, ASB5, ASCC1, ASIC1, ASIC3, ASNS, ASPNAT, ATF3, ATG12, ATP1B1, ATP2A2, ATP2B1, ATP6V0A2, ATP6V1G1, ATP8A1, ATP8B2, ATP8B3,
ATRN, ATXN2L, ATXN7L3B, AVL9, AXIN2, AZIN2, B4GALNT3, B4GALT4, BARHL2, BARX1, BAZ2A, BCAT1, BCHE, BCL11B, BCL6, BCL7A, BCL9, BCOR, BCORL1, BDNF, BEGAIN, BEND4, BEST1, BEX2, BICC1,
BIN1, BIRC2, BLTP3A, BLTP3B, BMERB1, BMP7, BMPR1A, BOC, BRAF, BRD4, BRINP3, BRSK1, BRSK2, BST2, BTBD3, BTNL9, C10orf88, C11orf58, C11orf87, C19orf38, C1D, C1orf54, C20orf96, C5, C6orf120,
C6orf89, CA12, CA14, CA8, CACHD1, CACNA1B, CACNA1G, CACNA1H, CACNA2D1, CACNB4, CACNG7, CADM2, CAMK1, CAND2, CARS1, CASZ1, CBL, CBX4, CBX8, CCAR1, CCDC138, CCDC28B, CCDC50, CCDC66, CCDC92,
CCDC92B, CCL3L1, CCN2, CCNB3, CCNJ, CCNY, CCPG1, CD55, CDC42EP3, CDC50B, CDC73, CDH2, CDK19, CDKN1B, CDKN1C, CDKN2B, CDV3, CEBPG, CECR2, CENATAC, CEP63, CERS2, CERS6, CFAP299, CFH,
CFL2, CFLAR, CHAC1, CHIC2, CHMP1B, CHN1, CHORDC1, CHPT1, CHST10, CHST15, CHST3, CHST8, CHSY1, CHTOP, CIB2, CITED2, CKS1B, CLASP1, CLASP2, CLCN3, CLCN5, CLCN6, CLDN1, CLDN16, CLIC4,
CLIP1, CLPTM1L, CLU, CMPK2, CMTM3, CMTM4, CMTM7, CNN3, CNNM1, CNOT2, CNRIP1, CNTFR, CNTNAP1, COL12A1, COL1A1, COL26A1, COL5A2, COL6A2, COMMD3, COMMD3-BMI1, COMMD7, COMP, COPA, COQ10A, CORIN,
COX7A2L, CPE, CPEB1, CPEB2, CPEB4, CPT1A, CPT1C, CRACD, CRAMP1, CRAT, CREBBP, CREM, CRISPLD1, CRK, CRLF1, CRTAP, CRTC3, CRY1, CSDC2, CSGALNACT2, CSPG4, CSRNP2, CTDSP2, CTF1, CTNNA1,
CTPS1, CTSF, CTSO, CTSV, CUBN, CUL2, CUL7, CXADR, CXXC4, CYBRD1, CYP26A1, CYP26B1, CYP4F22, CYP51A1, DCAF8, DCP1B, DCUN1D5, DDIT3, DDR2, DDX10, DEDD, DENND5A, DENND5B, DGAT2, DHRS2,
DIPK1A, DIRAS1, DIXDC1, DLGAP3, DLL4, DLX2, DMRT2, DMRTA1, DMTF1, DMXL2, DNAH10, DNAJB2, DNAJC1, DNAJC3, DNAJC6, DNASE2, DNER, DNM3, DNMT3A, DNMT3B, DOCK3, DOCK7, DPP9, DPYSL4, DPYSL5,
DUSP16, DUSP6, DUSP8, DUSP9, DYNC1LI1, DYNC2H1, DYRK1A, DZIP1, E2F3, E2F5, EAF1, EBF3, EBF4, EBNA1BP2, ECH1, ECI2, ECM1, EEF1A2, EEIG2, EFEMP2, EFHD1, EFR3B, EGFL7, EIF1, EIF1B,
ELFN1, ELOVL2, ELOVL4, EML1, EML4, EMP1, EMP3, ENO2, ENO3, EOGT, EP300, EPB41, EPB41L2, EPC1, EPHA3, EPHA5, EPOR, ERCC4, ERI1, ERICH2, ERN1, ERP29, ERRFI1, ETV1, EVI5,
EZR, FAM117B, FAM120AOS, FAM168B, FAM171A1, FAM171B, FAM184A, FAM193A, FAM234B, FAM53C, FAT3, FAT4, FAXC, FAXDC2, FBLN5, FBXL16, FBXO42, FBXO43, FERMT2, FGD1, FGF11, FGF13, FGF20, FGF5, FGF9,
FGFR1, FGFR2, FIBIN, FKBP10, FKBP14, FKBP9, FLAD1, FLRT2, FLRT3, FLT4, FMO5, FNDC3B, FOXC1, FOXN3, FOXP2, FOXR1, FSTL5, FURIN, FUT1, FZD8, GAB2, GABARAPL1, GABBR1, GABPB2, GALC,
GALNT17, GARS1, GASK1B, GATA4, GATAD1, GATAD2B, GBA1, GBP1, GCG, GDAP1, GDE1, GDF11, GDI2, GFY, GGA2, GIPR, GJA1, GKAP1, GKN1, GLB1, GLDC, GLIS1, GLIS2, GLRX2, GLT8D2,
GNAI1, GNAL, GNAT3, GNB4, GNE, GNG5, GNL3L, GNS, GOLGA7, GOLGA8M, GOLM1, GOLM2, GOLPH3L, GOLT1A, GPC2, GPC3, GPC5, GPC6, GPHRA, GPM6A, GPM6B, GPR158, GPRIN1, GRAMD1A, GRB10,
GRIN2B, GSPT2, GSTA4, GSTM4, GTF2A1, GTF2IRD1, GTPBP4, GUCY1A1, GXYLT1, GYG1, GYG2, H1-0, HABP4, HADHA, HAND1, HAND2, HAPLN1, HAPLN3, HAX1, HBQ1, HDAC9, HDGFL3, HDX, HEBP1, HECA,
HECW2, HERPUD1, HEXA, HEXB, HIBADH, HINT3, HIPK1, HMGN5, HNF4G, HNRNPH3, HNRNPLL, HOMER2, HOXA10, HOXA11, HOXA3, HOXB2, HOXB3, HOXB4, HOXB5, HOXB9, HOXC10, HOXC4, HOXC6, HOXC8, HOXC9,
HOXD8, HPCAL4, HRH2, HS2ST1, HSBP1L1, HSDL1, HSPA4, HSPB2, HTR7, HYOU1, ICA1L, ICAM5, ID2, ID4, IDH1, IFFO1, IFRD1, IGF2BP1, IGF2BP2, IGF2BP3, IGF2R, IGFBP3, IGFBPL1, IGSF9B, IKZF3,
IL10RA, IL11, IL13RA1, IL17RB, IL32, INA, INPP5A, INPP5J, INSR, IQSEC2, ISG15, ISG20, ISL1, ITGA5, ITGA7, ITGAV, ITPR1, JADE1, JAK3, JAM3, JAZF1, JCAD, JTB, KANK1, KANK3,
KBTBD11, KCMF1, KCNAB3, KCNC3, KCNG1, KCNH2, KCNH3, KCNJ12, KCNN2, KCNQ2, KCTD20, KDELR1, KDM4A, KDM5B, KDM6A, KDM6B, KDM7A, KERA, KIAA0825, KIF1B, KIF21A, KIF21B, KIF5A, KIF5B, KIRREL1,
KLC1, KLF11, KLF6, KLF9, KLHDC9, KLHL15, KLHL24, KMT2C, KNDC1, L1CAM, LAMB1, LAMC1, LAMC3, LARP4B, LATS1, LATS2, LGALSL, LGR4, LHX2, LHX9, LIF, LIMD2, LIMS1, LIMS2, LIN28B,
LIN54, LIX1L, LLGL1, LMCD1, LMTK1, LOC102724428, LOC102724560, LONRF2, LPGAT1, LPIN1, LPP, LRIG1, LRP11, LTAP1, LTBP4, LUM, LYPLA1, LYSMD3, MACROH2A2, MAFA, MAGEA1, MAGEA3, MAGED1, MAGED4, MAN2A2,
MAP1B, MAP1LC3B, MAP2K6, MAP3K2, MAP4, MAPK8IP1, MAPKAPK2, MARS1, MBLAC2, MBTPS2, MC1R, MCTP1, MED8, MEF2A, MEF2D, MEIS1, MEIS2, MEIS3, MEOX1, MERTK, MESP1, METAP2, METTL16, MEX3A, MEX3B,
MFAP3L, MFHAS1, MIA3, MICAL1, MICB, MICU3, MISO1, MKLN1, MLF1, MLLT10, MLLT11, MMP1, MMP11, MMP12, MMP3, MMRN1, MOGAT3, MPZ, MPZL1, MRAS, MRC2, MRPL15, MRPS6, MSI1, MSRB2,
MSRB3, MTHFD1L, MTHFD2, MTHFR, MTMR11, MTMR3, MTX3, MUC15, MUSK, MVB12B, MXRA7, MYCL, MYEF2, MYF5, MYL9, MYLK, MYO15B, MYRF, NAAA, NAGA, NANOS3, NAP1L2, NAP1L3, NAP1L5, NAV1,
NBAS, NBDY, NBEA, NBPF1, NBPF12, NCAM2, NCEH1, NCKAP5L, NCOA1, NCOA2, NCR3LG1, NCSTN, NDUFAB1, NEBL, NEFH, NEGR1, NEK7, NEO1, NES, NEU4, NEXMIF, NFATC1, NFATC4, NFIB, NFIX,
NFYA, NFYC, NGEF, NHEJ1, NIPA1, NKD1, NKX2-5, NKX6-1, NKX6-2, NLGN2, NLRP2, NME4, NME6, NNT, NOL4L, NOMO1, NOMO2, NOTCH2, NOTCH2NLB, NOTCH3, NPC1, NPHS1, NPL, NPTX2, NPTXR,
NR2F1, NR4A3, NREP, NRP1, NRSN2, NT5C2, NUAK1, NUB1, NUCB2, NUDT11, NUDT5, NXPH3, OCLN, ODAD1, OGT, OLFM2, OLFM3, ONECUT3, OPTN, OSBPL6, OSBPL8, OSTM1, OSTN, P3H1, P3H3,
P4HB, PABPC4L, PACSIN1, PAFAH1B1, PALD1, PALS1, PAM16, PARD3, PARD6B, PARVB, PAX1, PAX2, PAX9, PBX3, PCBD1, PCBP2, PCBP4, PCDH10, PCDH7, PCDHA11, PCDHAC1, PCDHGC3, PCK2, PCOLCE, PDE10A,
PDE4A, PDE4B, PDE4D, PDE8A, PDGFC, PDIA6, PDLIM7, PDPK1, PDZD4, PDZK1, PEA15, PEX19, PFDN2, PFKFB2, PGAP4, PGGHG, PHACTR2, PHC1, PHF10, PHF20, PHF21A, PHYH, PIANP, PIAS3, PICALM,
PIGC, PIGK, PIK3C2A, PIKFYVE, PIP4K2A, PIP4P2, PIP5K1A, PITPNA, PKD1, PKIG, PKN2, PLA2G4C, PLBD2, PLCB4, PLCD4, PLCXD1, PLEKHG2, PLEKHO1, PLIN2, PLOD1, PLPP1, PLPPR3, PLPPR4, POC1B, POC1B-GALNT4,
POGZ, POLK, POLR3C, POLR3GL, POMK, POSTN, POU2F1, PPFIA4, PPIC, PPIL4, PPM1B, PPM1K, PPM1L, PPP1R15B, PPP1R3B, PPP2R5A, PPP2R5B, PPP3CA, PPP3R1, PPTC7, PRAME, PRDM13, PRDM8, PRDX5, PRKAB2,
PRKCG, PRKCI, PRKCSH, PROS1, PRR13, PRR36, PRSS16, PRUNE1, PRXL2C, PSAT1, PSMD4, PSPH, PTCH1, PTGES3L, PTMS, PTPDC1, PTPN11, PTPN21, PTPRG, PTPRH, PTPRJ, PYGO1, QKI, R3HDM1, RAB13,
RAB15, RAB18, RAB21, RAB31, RAB33B, RAB39A, RAB3B, RAB6B, RABIF, RAD54L2, RALYL, RAP1B, RAP1GAP2, RAPGEF2, RASAL2, RASL10B, RBFOX2, RBM17, RBM24, RBM5, RBMS2, RBMS3, RBPMS2, RCHY1, RCN3,
RCOR2, RDH10, RENBP, RERE, RFK, RFLNB, RFX5, RFX6, RGMA, RGMB, RHEB, RHOQ, RIC1, RIMKLA, RIMS2, RIMS3, RIPK2, RMDN3, RNASE1, RNF115, RNF130, RNF144A, RNF144B, RNF150, RNF157,
RNF2, RNF215, RNF217, RNF41, RO60, ROBO1, ROCK1, RPL9, RPP25, RPS6KB1, RPS6KL1, RRAGD, RSPRY1, RSU1, RUSC2, RWDD1, S100A1, S100A13, S100A4, SACS, SAE1, SALL2, SALL4, SAMD4A, SARS1,
SAT2, SATB2, SBDS, SBK1, SCAF8, SCAND3, SCARF2, SCCPDH, SCD, SCIN, SCNN1D, SCRN1, SCYL2, SDC3, SEC14L1, SEC61A2, SEL1L, SELENOM, SEMA3C, SEMA4G, SEMA6B, SEMA6C, SEPHS1, SEPSECS, SEPTIN11,
SEPTIN3, SEPTIN5, SERAC1, SERINC1, SERINC5, SERPINB1, SERPINF1, SERTAD2, SESN2, SETD5, SETD7, SEZ6L2, SFR1, SFTPA2, SGCA, SGCZ, SGPL1, SH3BGRL, SHANK3, SHC1, SHISA3, SHOC2, SHOX2, SHROOM3, SIDT2,
SIGIRR, SIK3, SIL1, SIX1, SIX3, SIX4, SKAP2, SKIDA1, SKIL, SLC12A2, SLC12A3, SLC12A6, SLC16A2, SLC17A5, SLC17A7, SLC1A4, SLC22A23, SLC25A12, SLC25A21, SLC25A23, SLC25A3, SLC25A33, SLC25A35, SLC25A40, SLC30A4,
SLC31A1, SLC35D2, SLC35E1, SLC35F2, SLC38A1, SLC38A2, SLC38A4, SLC39A14, SLC39A8, SLC40A1, SLC41A2, SLC43A1, SLC44A1, SLC47A1, SLC50A1, SLC6A15, SLC6A17, SLC6A9, SLC7A2, SLCO5A1, SLF1, SLITRK1, SLITRK5, SMAD6, SMAD9,
SMARCA1, SMARCD3, SMG5, SMG6, SMIM14, SMIM3, SNPH, SNRPN, SNX27, SNX9, SOAT1, SOBP, SOCS2, SOD2, SORT1, SOSTDC1, SOX12, SOX8, SPAG1, SPIN4, SPOCK2, SPOP, SPPL2A, SPRED2, SPRING1,
SPRY1, SPRY4, SPTAN1, SPTBN2, SRD5A3, SRFBP1, SRGAP2B, SRPK2, SRR, SRRM3, SRSF12, SSBP3, SSR3, ST6GAL1, STAM, STARD13, STARD4, STAU2, STIM1, STK4, STOX1, STRADB, STX11, STX7, STXBP5,
SUCO, SUMF2, SVIL, SWAP70, SYDE1, SYNE4, SYNGAP1, SYNGR3, SYNPO2, SYPL2, SYT3, SYT5, TAF13, TAFA5, TAGLN, TAX1BP1, TBC1D3E, TBC1D9, TBCEL, TBKBP1, TBL1X, TBP, TBX1, TBX18, TBX20,
TCEA1, TCF12, TCF15, TCP11L2, TDG, TEAD1, TES, TET1, TET3, TFPI, TFPI2, TGFB2, TGFB3, TGFBR2, TGOLN2, THBS3, THSD7A, TIA1, TIAM2, TIMMDC1, TIMP1, TLCD2, TLCD3B, TLE2, TLE3,
TLK2, TLX1, TLX3, TM4SF1, TM4SF18, TMCC2, TMEFF2, TMEM147, TMEM150A, TMEM179, TMEM181, TMEM192, TMEM207, TMEM219, TMEM220, TMEM268, TMEM45A, TMEM47, TMEM59L, TMEM70, TMEM9, TMPRSS15, TMPRSS4, TMSB15B, TMTC2,
TNFRSF10B, TNFRSF10D, TNFSF10, TNIK, TNNT1, TNPO3, TNRC6B, TOM1L2, TOR1AIP2, TOR3A, TOX, TPBGL, TPM2, TPM4, TPPP, TPST1, TRABD2A, TRAF5, TRAM1L1, TRAPPC10, TRAPPC3L, TRDMT1, TRIM2, TRIM24, TRIM36,
TRIM62, TRMT1L, TRPM4, TSC22D3, TSEN15, TSHZ3, TSPAN13, TSPAN33, TTC28, TTC39A, TTLL3, TUBA1A, TUBB4A, TUBB8B, TUBE1, TUFT1, TULP4, TUSC1, TWIST1, TXNL4A, TXNRD1, UAP1L1, UBA1, UBE2B, UBE2D2,
UBE2J1, UBE2Q1, UBL7, UBQLN1, UBR4, UBR5, UBTD2, UCHL1, UCK2, UCP2, UFSP2, UGCG, ULBP1, UNC13A, UNC13D, UROS, USH1C, USP12, USP2, USP47, USP6NL, USP9X, UTF1, VAMP4, VANGL2,
VASH1, VASH2, VCL, VEPH1, VKORC1L1, VLDLR, VPS37A, VWDE, WAC, WARS1, WDR26, WDR41, WDR45, WDR45B, WIPF1, WNK1, WNK2, WNT10B, WTAP, WTIP, WWC2, WWC3, XAGE1A, XBP1, XIAP,
XPOT, XPR1, YAF2, YAP1, YARS1, YES1, YME1L1, YPEL5, ZBED3, ZBED8L, ZBTB10, ZBTB25, ZBTB38, ZBTB8A, ZC4H2, ZCCHC14, ZCCHC3, ZCCHC8, ZCRB1, ZDHHC1, ZDHHC17, ZDHHC2, ZEB1, ZFAND3, ZFHX2,
ZFHX3, ZFP69B, ZFP82, ZFX, ZIC3, ZIC4, ZIM3, ZKSCAN1, ZMYND11, ZNF114, ZNF189, ZNF227, ZNF274, ZNF280A, ZNF33A, ZNF347, ZNF37A, ZNF382, ZNF391, ZNF410, ZNF415, ZNF425, ZNF467, ZNF471, ZNF48,
ZNF518B, ZNF529, ZNF549, ZNF592, ZNF609, ZNF639, ZNF655, ZNF664, ZNF667, ZNF711, ZNF770, ZNF773, ZNF780A, ZNF814, ZNF816, ZNF827, ZNF83, ZNG1E
